# LJP005 PC3 24H-mitoxantrone-1.11

Organism: Homo sapiens
Source: Enrichr library LINCS L1000 Chem Pert
Set type: genes differentially expressed after treatment with a drug or compound
Resource: https://clue.io/

Up-regulated or higher (71):
ABHD6, ABLIM1, ACTA2, ADGRG2, APOBEC3G, ASS1, ATF5, BAMBI, BRD4, BTG2, CD52, CDKN1A, CEBPB, CEBPD, CEMIP, CITED2, CLDN1, COX7A1, CRYAB, CXADR, CYP26B1, CYP4B1, EDN1, FZD7, GABARAPL1,
GADD45B, GAS1, GNAS, GPX7, HES1, HOPX, ID2, IFITM1, IRS2, JOSD1, JUND, KIF5C, KLF4, KRT17, MAF, MBD4, MCAM, MCOLN1, MIR22HG, MXRA5, NLRP2, NOTCH1, NR4A2, OLFM1, PEG10,
PEG3, PMAIP1, PPP1R16B, PTN, RARRES2, RASGRP1, RBP1, RHOB, RUNX3, SIK1, SRSF7, STAT4, SUPT7L, TFAP2B, TKTL1, TRD, TSPYL2, UCP2, VSNL1, YBX3, ZNF331

Down-regulated or lower (94):
ABR, ADGRG6, AK4, AKR1B10, AKR7A2, AKR7A3, ALCAM, ALDOC, ANXA10, ANXA5, ASCC3, AZGP1, BNIP3, BNIP3L, CA12, CA2, CAPG, CASK, CCNF, CD14, CEACAM5, CREB3L1, CRIM1, CTSE, CYP3A5,
DIP2C, DLGAP5, ECD, ENO1, EPRS1, ERO1A, FBP1, FCGBP, FSTL1, FUT8, GSTO1, HMGA2, HMGCS2, HPGD, HSD17B2, INSIG1, ITGA6, JCHAIN, KIF14, KIF20A, LGALS4, LOXL1, LYZ, MAP4K4, MARCKS,
MEIS2, MGLL, MLPH, MME, MMP1, MYOF, NME4, NQO1, OLFM4, OXTR, PAM, PFKL, PGAM1, PLCB1, PLK1, PMP22, PPA1, PPARG, PRKCA, PROM1, PRSS2, PRSS3, PSCA, PTPRN2, RHOBTB3,
SCD, SERPINE1, SLC16A3, SLC35F2, SLC37A4, SNX10, SORD, SPINK1, SQOR, TBL1XR1, TCN1, TFF1, TFF3, TM9SF3, TMEM158, TNIK, TPBG, UGT2B15, VCAN
